Organism: Homo sapiens
Source: ChEA3 benchmark signatures
Content: genes that go up after a single transcription factor is knocked out, knocked down or overexpressed (GEO study)

Genes (299):
ACAT2, ACP1, ACTA1, ACTC1, ACTG2, ACTN4, AHCY, AHCYL1, AHSA1, AIMP2, AKR1B1, AMY1C, ANP32B, ANXA1, ANXA2P2, AP2S1, APEX1, ARGLU1, ARID3A, ATF4, ATP5F1A, ATP5F1B, ATP5F1C, ATP5F1EP2, ATP5MF,
ATP5PF, ATP5PO, AZIN1, B4GALT5, BAMBI, BEX2, BTF3, CALD1, CALM2, CALM3, CCN1, CCN2, CCND1, CCND2, CDC37, CDH1, CDKN1A, CFL1, CGN, CHCHD2, CLEC2D, CNN3, CNTNAP2, COL1A1, COL1A2,
COPB2, COPS3, COX4I1, COX7A2, CRABP1, CRABP2, CSNK2B, CSRP2, CSTB, CTPS1, CTSV, CXXC5, DAD1, DAG1, DBI, DCTPP1, DDOST, DNAJA1, EBNA1BP2, EEF1B2, EEF1G, EIF1, ELOVL6, EPB41L4A-AS1, EPCAM,
ERH, EVL, FASN, FLNC, FOXO4, FSCN1, FSTL1, FTL, FZD2, GAL, GDI2, GINS2, GLO1, GOLPH3, GOT2, GSPT1, H2AZ1, H3P6, H4C3, HDAC1, HERC5, HMGCR, HMGN1, HMGN2, HNRNPA1P33,
HNRNPA3, HNRNPAB, HPRT1, HSPA8, HSPD1, HSPE1, HSPH1, ID3, IGFBP4, ILF2, IRF2BPL, ISG15, ITM2C, JTB, JUND, KRT8, LAMA5, LAMC1, LAPTM4B, LASP1, LDB2, LDHB, LDLR, LRATD2, LSM1,
M6PR, MALSU1, MARCKSL1, MAT2A, MCM3, MCM4, MCM6, MCM7, MDH1, MFGE8, MID1IP1, MORF4L1, MRPL17, MRPL18, MRPS6, MTCH1, MYCN, MYH10, MYL12B, MYL6, MYL9, NARS1, NDUFA1, NDUFA3, NDUFAF3,
NDUFB2, NDUFS4, NDUFS5, NME1, NME1-NME2, NOL7, NONO, NOP10, NPC2, NSMCE4A, NT5C2, NTS, OIP5-AS1, OST4, OSTC, PBX3, PDHB, PDLIM1, PFDN5, PGAM1, PHPT1, PIM1, POLE3, POLR2F, POTEF,
PPIAL4A, PPP1CC, PRDX1, PRDX6, PRICKLE4, PRPS1, PSMB5, PSMB6, PSMB7, PSME2, PTDSS1, PTGES3, PTPRF, RAB31, RAN, RANBP1, RBPMS2, RHBDF1, RMI2, RN7SL1, RNF181, RNU6-15P, RPL11, RPL13AP6, RPL18A,
RPL19, RPL23, RPL24, RPL27, RPL3, RPL30, RPL34, RPL35A, RPL36AL, RPL39, RPL9, RPLP0, RPN1, RPS11, RPS13, RPS14, RPS15A, RPS17, RPS20, RPS25, RPS26P11, RPS27, RPS27L, RPS28, RPS29,
RPS4X, RPS6, RPSAP9, S100A4, SAE1, SEC11A, SEC61B, SEPHS1, SEPTIN2, SERF2, SERPINH1, SFRP1, SFRP2, SGSM2, SHC1, SHISA5, SINHCAF, SLC20A1, SLC25A5, SLC2A1, SLC2A3, SLC7A3, SLIRP, SMARCC1, SNHG5,
SNRPD2, SNRPF, SNRPG, SNX5, SOD1, SOX3, SPARC, SPATS2L, SRP14, SRRT, SRSF2, SRSF9, SSBP1, SUMO2, TAGLN, TFRC, TMA7, TMED10P1, TMEM258, TMEM97, TMSB10, TNFRSF21, TOMM5, TOMM7, TPM1,
TPM2, TRMT5, TSPAN3, TUBA1B, TUBA1C, TUBB4B, TXN, TXNDC12, TYMS, UBA52, UBB, UBC, UBL5, UCHL1, UNG, UQCRBP1, UQCRH, UQCRHL, VCL, VGF, WEE1, XBP1, YWHAQ, ZFAS1

Experiment: SOX2 KD HUMAN GSE34904 CREEDSID GENE 1351 UP
